Topsentinol Trisulfate Dmso Vehicle GSE142833 1
Homo sapiens, Enrichr library RNAseq Automatic GEO Signatures Human

Study: GSE142833
Set type: genes differentially expressed between conditions of a GEO RNA-seq study

Up-regulated or higher (250):
OVGP1 YRDC SENP3-EIF4A1 ZMYND10 IL16 GJC2 HBEGF DCP1A WNT2B TRNAU1AP CNBD2 POU2F2 CSNK1D VCL B3GNT4 PTP4A1 GPR83 ORC6 RP11-147I3.1 ACLY MYH15 AOC3 NR4A2 CBX4 EIF1
TSPAN31 IFITM10 EFNA2 NPC1L1 MYLK2 PLA2G10 RNF103 SCUBE2 MSMO1 RP11-309L24.4 LNP1 PER1 TG KLF16 TIPARP CITED2 TIAM2 C1QTNF3-AMACR AC009950.1 HMGCR TRIM73 SPDYA EPHA2 RUNX1 HCLS1
HMGCS1 ATF4 HNRNPC BAAT CORO7-PAM16 HCFC1 KHDC4 RASD1 CLDN15 LIN52 CTD-3088G3.8 CDK5R1 ITGAM RP4-635E18.9 TMED7-TICAM2 CBLL1 FOSB GABRR2 SLC8A2 EGR3 YTHDC1 MRC1 RBBP6 NR4A1 GRIN2C
MED26 ARC IP6K2 ETF1 RBM15 LEAP2 PTCH2 CCN1 FRMD3 ITGA9 DDX5 DIDO1 ASIC4 PYGM MGAM C9orf152 ZBTB21 FHDC1 VWA7 NPIPB9 CORIN CNTF SLC38A2 CHKA RP11-542C16.2
PAPOLA RP11-385D13.1 ANKRD13C HAPLN3 SFPQ CASS4 PTPRH SPOCK2 FBXO28 SLC2A9 SNAI1 TRIM72 RP11-159D12.5 PILRA MMP25 SEC24A JUND MAFF ANKRD10 CCDC146 WDR47 COL20A1 FES SLC9A5 ITGA10
RC3H1 ADIPOR2 PNPLA7 NR4A3 RLF RBMX CDKL2 RFPL3S WDR45B CSRNP2 GADD45A RP11-302B13.5 KLHL24 DDX46 DRP2 AOC2 MXD1 ING1 MGAM2 PPP1R15A CHRNA10 JMJD6 PCF11 ZNF654 DUSP14
THAP2 LASP1NB AVIL RBM44 COL11A2 NLRC4 ADCY10P1 LRRC37A15P RSPH10B TMEM81 LPIN1 EGR2 BCRP3 ZBTB1 GCNA NPIPB6 GSK3B TNXB EFCAB12 SPACDR SLC25A25 CCN2 IDI1 IRS2 SPTY2D1
ASPRV1 IER3 DCAF6 TENT5C DHX15 ERRFI1 MASP2 IQCN NEB TACR2 SLC25A44 DHX9 APOE HNRNPM CDKN1A GPD1 DNAH10OS NLRC3 NUDT17 UCP3 SERTAD1 KLHL21 INSIG1 FOS SLTM
MAP2K3 RP11-561B11.2 CRTC2 LSMEM1 WNK4 YY1 THOC2 ANKRD26P1 CFAP53 ATF3 PKD1L1 RP11-641D5.1 SELPLG CHD2 TCAP DCAF4L1 DDX3X CYP51A1 NECAB2 RNF112 LAT2 EFCAB5 EIF2AK3 ATP2A1 LAG3
CSRNP1 RP11-231C14.4 SF1 IER2 AC112229.1 HNRNPL SSUH2 WBP1LP2 C19orf38 RP11-347C12.1 FNDC7 HNRNPDL LDLR ZFP36 RYBP NXF1 GADD45B PNP DDN ADM5 SLC26A4 NPIPB11 ACTA1 CCDC62 UBAP1

Down-regulated or lower (250):
ALKBH4, AMACR, AMER1, ANKRD26, AP5S1, AQP11, ASB8, ATG2A, B4GALT5, BBS10, BBS12, BET1L, BORCS5, C12orf43, C17orf58, C6orf120, C6orf47, C7orf25, CCDC121, CCDC15, CCDC71, CDK12, CDK9, CDPF1, CEP152,
CEP295, CEP68, CEP78, CES2, CHAF1B, CIPC, CLSPN, COG8, CREBZF, CSPG4P10, CSTF2T, CTC-360G5.8, CTD-2545G14.7, CTTNBP2NL, CYREN, DAGLA, DDIT3, DDX42, DHDDS, DHX57, DNAJB5, DNAJC14, DNAJC16, DOLK, DOP1A,
DUSP18, EEF2K, EID2B, EME1, EPM2AIP1, ETAA1, EZH1, FANCE, FANCF, FARP2, FBXL4, FDXACB1, FICD, GDPGP1, GEMIN5, GIGYF2, GIN1, GON4L, GOSR2, GPAM, GTF2IP20, GTPBP2, HARBI1, HDHD3, HILPDA,
HPS6, HROB, HSD17B1, IFT70A, IFT70B, INTS5, IRF1, JRK, JRKL, KAT7, KBTBD7, KCTD11, KDM8, KIAA1586, KLHL12, KLHL27, KNOP1, KNSTRN, KRABD2, LCMT2, LPCAT1, LSM11, LYSMD1, MAVS, MBLAC2,
MED20, MED7, MEIS1, MEIS2, METTL18, MGA, MIEF2, MLH3, MMAA, MRM1, MRTFB, MTERF1, MUM1, NAA40, NDST2, NEU3, NFX1, NHLRC2, NUDT12, OTULIN, OTX1, PABIR1, PARS2, PCYOX1L, PDP2,
PGBD4, PHF23, PHF3, PIGC, PKNOX1, POLL, POLR3B, PPCDC, PPP1R3D, PRUNE1, PSRC1, PTAR1, PTGR3, RAD9A, RBM43, RDH13, RECQL5, RFX1, RHEBP2, RIMBP3, RNASEL, RNF145, RNF20, RNF216, RNF41,
RP11-111K18.1, RP11-27I1.4, RP11-453E17.3, RP11-512M8.5, RP4-734P14.4, RPP25L, RRM2, RTL10, RTL6, RUNDC1, S1PR5, SAMD15, SCAF8, SCAND2P, SENP8, SFI1, SHPRH, SIRAL1, SLC60A2, SLX4, SLX4IP, SMIM12, SNN, SNX33, SPC24,
SPRYD3, STRIP1, STX17, SUOX, SYNJ2BP, TADA2A, TCEANC2, TFAP4, THAP6, THNSL1, THRAP3, TIGD2, TINF2, TIPE1, TIRAP, TMED8, TMEM127, TMEM140, TMEM177, TMEM185B, TMEM86A, TOE1, TRAIP, TRIM32, TRIM45,
TRMT5, TTLL4, TTPAL, TXLNA, UBOX5, URB2, USP30, VIPAS39, VPS18, VTI1A, WASH5P, WDR27, WDR5B, WDR91, YEATS2, ZBED5, ZBED8, ZBTB25, ZBTB26, ZBTB3, ZBTB33, ZBTB37, ZBTB48, ZFP62, ZMYM1,
ZNF133, ZNF17, ZNF19, ZNF248, ZNF268, ZNF319, ZNF445, ZNF484, ZNF526, ZNF552, ZNF561, ZNF619, ZNF624, ZNF658, ZNF658B, ZNF678, ZNF691, ZNF696, ZNF70, ZNF780A, ZNF784, ZNF786, ZNF839, ZSCAN20, ZSCAN26
